Evip2 Expression-Based Phenotyping Predict GSE141963 2
Homo sapiens, Enrichr library RNAseq Automatic GEO Signatures Human

Study: GSE141963
Set type: genes differentially expressed between conditions of a GEO RNA-seq study

Up-regulated or higher (250):
ABCA7, ABCC2, ABCG4, ABI3BP, AC093616.4, AC243734.1, ACAP3, ADARB1, ADGRB2, AGRN, AL034550.1, ALDH8A1, AMER2, ANKLE2, ANKRD10, ANKRD34A, ANO8, AOC2, AOC3, APLP1, ARSA, ASXL1, ATP1B2, ATP2A3, B3GNT9,
BAZ2A, BCL9L, BICDL1, BRICD5, BSPRY, CABP1, CACNB3, CACNG7, CAMKV, CASTOR2, CASTOR3P, CCDC78, CCNL2, CD37, CFB, CLN8, CLSTN2, CMYA5, CNN2, CNNM2, COL14A1, COL4A4, COL7A1, CORO6, CPNE1,
CPT1B, CREBZF, CRKL, CTDSP2, CYB561A3, CYP27B1, DACT3, DDN, DFFBP1, DGAT1, DLG4, DLX4, DNAAF3, DNM1, DPF3, DRC2, EEF1GP8, EME2, EML6, ENTPD2, ENTR1, ERBB3, ESRRB, FADS3, FBXO2,
FCHO1, FKBP11, FN1, FOXO4, FREM2, FRMD5, FSCN1P1, GBA2, GCM1, GFOD2, GIPR, GJA3, GMIP, GPC2, GPR161, GPRIN3, GRIA4, GSG1L, HAP1, HES6, HIF3A, HLA-DOA, HNRNPA1P49, HOXC9, HS3ST6,
HSD11B1L, HSD17B1P1, ICAM4, ILRUN, ITGA3, ITGA7, ITGA8, JUP, KCNH2, KCNH3, KCNJ1, KCNJ4, KIF12, KIFC2, KLHDC8A, KLHL31, KLK4, KREMEN2, KYAT1, L1CAM, LEAP2, LGALS9, LGI3, LHX4, LPCAT4,
LRP2, LRRC45, MAML3, MAN2A2, MAP1A, MAP3K12, MAP3K9, MAPK8IP3, MAPT, MAST1, MECP2, MFNG, MIR1199, MROH6, MYCBP2, MZF1, NAT16, NFATC4, NOTCH3, NOVA2, NSUN5P1, NXPH3, OCEL1, OLFM2, PAQR6,
PCDH1, PCDH18, PDP2, PEX6, PGPEP1, PHF1, PI4KAP2, PIDD1, PITPNM1, PLCD4, PLPPR2, PLXNA3, PNCK, PODXL, POU3F2, PPAN-P2RY11, PPARA, PPP1R12B, PPP1R18, PPP1R1A, PPP1R3F, PRKCG, PROX1, PRR36, PRRT2,
PTGR1, QPRT, RAB26, RALGAPA2, RARG, RASGRP2, RASGRP3, RASSF7, RHPN1, RND2, RP11-108K14.8, RP11-288H12.3, RP11-345P4.6, RP11-446H18.1, RP11-496I2.5, RP11-540D14.8, RP5-1187M17.10, RSRP1, RTN2, RUBCN, S100A4, S1PR5, SCN9A, SEC31B, SERGEF,
SFXN3, SHFL, SHISA7, SLC17A7, SLC25A18, SLC6A16, SLC9A5, STAC2, SYNGAP1, SYNPO2, SYPL2, SYT3, SYT5, TANC2, TESK2, TJP3, TMEM178B, TMEM255A, TMEM38A, TMT1A, TNK2, TOP3B, TRAPPC10, TRERF1, TRIM54,
TRIO, TSC22D3, TUBGCP6, UBR4, UGT1A1, UIMC1, VIPR1, VSTM2B, VWA3A, VWA5B2, WASH5P, WDR27, WHRN, WIPF2, YBX2, ZBTB40, ZBTB8B, ZDHHC22, ZFHX4, ZFYVE19, ZMYM3, ZMYND10, ZNF276, ZNF510, ZNF692

Down-regulated or lower (250):
AC004381.6, ACADL, ADCYAP1R1, AKAP7, AL513122.2, ALDH5A1, ALG2, AMOT, AMPD3, ANKRD37, AP000619.5, AP003419.11, ARFGAP2, ARMCX5, ARNT2, ARRDC3, ASB18, ATF3, ATP6V0D2, ATP6V1E2, BEST1, BEST4, BEX1, BEX4, C2orf78,
CAP2, CASP10, CCNB1, CCNB2, CCT4, CDKN3, CEBPD, CFAP61, CHRNA4, CKAP2L, CLTRN, CNTRL, COQ7, CPNE4, CPNE5, CREB3L4, CT45A10, CT45A5, CTB-60B18.6, CTD-2192J16.17, CTH, CTSL, DARS2, DDX59, DDX60,
DHRS2, DHRS7, DNAJB9, DNPEP, DRD5, DRD5P1, DRD5P2, DYNC1I2, DYNC1LI1, EBNA1BP2, EDN2, EMBP1, EPB41L2, EPN3, EPS8, ESRP1, ETV7, FAM174B, FAS, FCRLA, FGF20, FGF21, FMO4, FRG2B, FUT1,
GABPB2, GALR2, GASK1A, GBE1, GFM2, GINS3, GPCPD1, GPR27, GPRASP2, GSDME, GSTO1, GTPBP8, GZMB, H3-3B, HACL1, HAS2, HAUS1, HERC6, HFM1, HJURP, HKDC1, HMGB2, HMGN2, HMMR, HMOX1,
HSD3BP5, HSPA1L, HSPA9, ICA1L, IDS, IFIT2, IL23A, ILF2, ING3, IRS4, ISG20, ITGAM, JMJD4, KBTBD12, KCNN4, KPNA2, KRABD4, KRT80, LACTB2, LANCL2, LAP3, LIPT1, LRIF1, LRRC37A11P, LRRC49,
LRRTM2, LYPLAL1, MAGED1, MAP7D3, MEIOSIN, MMP13, MOCOS, MORC4, MSN, MTBP, MTHFS, MYO5C, NAP1L3, NDC80, NECTIN4, NEURL3, NGF, NOS3, NSMCE1, NSMCE4A, NT5DC1, NUMBL, NUP88, NUSAP1, ODC1,
OXCT1, PAK6, PARN, PARVA, PCDHGA10, PCYOX1L, PDCD5, PDGFRB, PHYH, PLSCR1, PNPO, POLR3B, PRDM4, PRKCQ, PSMB1, PSMD10, PYROXD1, QNG1, RABL3, RAD51D, RADX, RARS2, RBM3, RBM4B, RBMXL1,
RCBTB2, RFPL4A, RFWD3, RNASEL, ROCK1P1, RP11-453E17.3, RP11-465B22.3, RP5-850E9.3, RPA3, RPSAP44, RTN1, S100P, SDSL, SFR1, SH2D4A, SIRT5, SLC16A14, SLC16A6, SLC16A9, SOCS2, SPDYE11, SPDYE9, SPX, SRD5A3, STMN4,
TADA2A, TBX4, TCEAL7, TCEAL8, TCIM, TEX19, THEM4, THG1L, TIMP4, TLX1, TMBIM4, TMEM144, TMEM14C, TMEM150B, TMEM185B, TMEM268, TNFRSF8, TNFRSF9, TOM1L1, TOX, TP53, TRIM55, TSEN15, TTC3P1, TTC41P,
TUFT1, TYRP1, UBC, UBE2A, UBE2C, UBE2QL1, UBE2T, UBXN8, UFL1, ULBP1, USP51, UTP11, UTP14A, VSIR, XPNPEP1, XRCC4, YPEL4, ZNF165, ZNF365, ZNF551, ZNF582, ZNF627, ZNF691, ZNF697, ZNF782
